CSNK1D
Homo sapiens, Harmonizome dataset CM4AI KOLF21J CRISPRi Gene Perturbation Atlas

casein kinase 1, delta. This gene is a member of the casein kinase I (CKI) gene family whose members have been implicated in the control of cytoplasmic and nuclear processes, including DNA replication and repair. The encoded protein may also be involved in the regulation of apoptosis, circadian rhythm, microtubule dynamics, chromosome segregation, and p53-mediated effects on growth. The encoded protein is highly similar to the mouse and rat CK1 delta homologs. Three transcript variants encoding different isoforms have been found for this gene. [provided by RefSeq, Feb 2014] (NCBI Entrez Gene Database, 1453)

Set type: gene perturbation
Association: gene-gene perturbation associations by differential expression of gene A following perturbation of gene B
Measurement: gene expression by RNA-seq

Increased expression (251):
SIX3, CD209, TRIM10, PDIA3, SCO2, PCDHB4, TNNI1, HES7, UNC13C, MYBPC3, CDKN2B, LRRC56, REPS1, CABP4, SPINK6, CST11, INHBC, LURAP1L, RELL1, PDE6G, MYO7B, ASB15, SLC26A9, XAF1, SERPINA12,
KLRK1, BSND, KCNJ9, DSG3, TNFRSF9, PTGER2, C2orf80, RGPD4, TM4SF20, OCSTAMP, LRRC63, MUC20, TREML2, B3GNT3, PRDM13, ITGB1BP2, NDUFA1, EIF5, PAX9, SLC16A6, PRX, ASB12, SCNN1G, ADH1A, FCRL5,
FLI1, HCRTR2, C12orf71, FAM221B, ADGB, TNFSF9, SPMIP10, SF3B2, PDF, TMPRSS7, RPL26, MYEOV, TSPAN8, ZNF705D, FAM228A, CNGA4, CNTN6, DYNAP, ROPN1, DUSP8, ADGRG6, SPMIP9, CIMIP7, ADAMTSL4-AS2, SPMIP8,
LOC122526780, RTL5, SMIM38, HTD2, SLC7A13, C3AR1, ROPN1B, PNLIPRP2, TIMD4, ABHD15, CBLN2, OLAH, IL31RA, MAG, EDAR, ZBTB16, CLDN9, WDR38, SPMAP2L, HINT1, CD300E, COL19A1, OR2A14, ENY2, ALG10B,
SAA1, SAA4, TACR2, SBSN, CLDN22, S100B, CCR9, ZMYND8, TBX3, ESR1, RNF113B, CFHR3, OR13A1, CXCR5, PTGIR, NANOGNB, MKRN3, LAIR1, TBXA2R, CAGE1, DRD2, C2CD4D, BAHCC1, ISL1, CXCR4,
TNR, RUFY4, TMEM59, ECE2, FBXO39, GAL3ST2, ACOX2, ARHGAP20, NLRC3, CST7, EFCAB3, HSD17B13, COL17A1, HOPX, IGIP, KCNA5, XRCC5, IL27, GPRC6A, LAMB4, PDK4, TMEM200B, CPEB3, ART1, ITGAD,
SNRPD3, RGS4, P2RX2, C8orf89, SAMD9, SLCO2B1, OCM, CRYBA1, LSMEM1, SPHKAP, SLC6A20, HIGD2B, LHX2, ITGAM, VWC2L, RNASE6, PTPN7, IL23R, TMEM184A, EIF2S2, OR10G3, PF4V1, PSMA8, KCNK16, CD22,
CD34, CHRDL2, ZNF648, IRX4, LPA, LHX6, MAPK11, NWD1, THEMIS, MAEL, PPEF2, FLNC, CROCC2, C5AR2, DEFB134, EPHB3, NPNT, PREP, STOML2, RASGRP2, B3GNT7, BCL9, MITF, KLK13, NBPF8,
H1-4, TCERG1, PSMD14, RPS20, MTNR1A, ZNHIT1, RAB26, MT1X, LMNTD1, CCT8, NCF2, CIAO1, UFM1, FBXO46, RAN, NUDT4, TUBA1C, ADAMTSL3, DDX6, SET, HINT3, PEX3, CCDC18, TK2, COPS7A,
CD63, CCS, RPS27L, NRIP2, RASL11A, BCLAF1, HSPE1, HAAO, H1-2, ZNF442, GLMP, MRPS35, NLE1, YWHAH, UCHL1, DDRGK1, CIB1, INTS8, SURF4, OR6A2, NDUFB1, VWDE, CCT4, YBX1, RPL36,
MKNK2

Decreased expression (125):
- PPFIA1 (PPFI scaffold protein A1)
- ENC1 (ectodermal-neural cortex 1)
- TRAF1 (TNF receptor associated factor 1)
- CD101 (CD101 molecule)
- AXDND1 (axonemal dynein light chain domain containing 1)
- KCNE4 (potassium voltage-gated channel subfamily E regulatory subunit 4)
- FLT3LG (fms related receptor tyrosine kinase 3 ligand)
- OPLAH (5-oxoprolinase, ATP-hydrolysing)
- ANGPTL4 (angiopoietin like 4)
- C2 (complement C2)
- MYO18A (myosin XVIIIA)
- ST18 (ST18 C2H2C-type zinc finger transcription factor)
- SLC22A1 (solute carrier family 22 member 1)
- APOL6 (apolipoprotein L6)
- GH2 (growth hormone 2)
- ABHD3 (abhydrolase domain containing 3, phospholipase)
- FIBCD1 (fibrinogen C domain containing 1)
- CFAP54 (cilia and flagella associated protein 54)
- LOC124900192 (uncharacterized LOC124900192)
- CDNF (cerebral dopamine neurotrophic factor)
- SERPINE3 (serpin family E member 3)
- BTN1A1 (butyrophilin subfamily 1 member A1)
- CD19 (CD19 molecule)
- FAM90A1 (family with sequence similarity 90 member A1)
- MANSC4 (MANSC domain containing 4)
- MED14 (mediator complex subunit 14)
- TDRD6 (tudor domain containing 6)
- PARP8 (poly(ADP-ribose) polymerase family member 8)
- DPF3 (double PHD fingers 3)
- NUDT18 (nudix hydrolase 18)
- COQ2 (coenzyme Q2, polyprenyltransferase)
- CX3CL1 (C-X3-C motif chemokine ligand 1)
- ARFGAP1 (ARF GTPase activating protein 1)
- AIPL1 (AIP like 1 HSP90 co-chaperone)
- RABL6 (RAB, member RAS oncogene family like 6)
- CELA2B (chymotrypsin like elastase 2B)
- DPEP3 (dipeptidase 3)
- ACP3 (acid phosphatase 3)
- TRAPPC14 (trafficking protein particle complex subunit 14)
- MINAR1 (membrane integral NOTCH2 associated receptor 1)
- LRP5 (LDL receptor related protein 5)
- ERVV-2 (endogenous retrovirus group V member 2, envelope)
- TSLIG3C (tRNA splicing ligase complex subunit 3C)
- HS6ST3 (heparan sulfate 6-O-sulfotransferase 3)
- PAQR9 (progestin and adipoQ receptor family member 9)
- C3orf62 (chromosome 3 open reading frame 62)
- IP6K1 (inositol hexakisphosphate kinase 1)
- OR56B2 (olfactory receptor family 56 subfamily B member 2)
- SERPINB8 (serpin family B member 8)
- HCLS1 (hematopoietic cell-specific Lyn substrate 1)
- ACADSB (acyl-CoA dehydrogenase short/branched chain)
- ZMYND10 (zinc finger MYND-type containing 10)
- UPK1A (uroplakin 1A)
- TMEM150B (transmembrane protein 150B)
- GC (GC vitamin D binding protein)
- TMEM265 (transmembrane protein 265)
- TSNAXIP1 (translin associated factor X interacting protein 1)
- EVI2B (ecotropic viral integration site 2B)
- HEY1 (hes related family bHLH transcription factor with YRPW motif 1)
- ZNF784 (zinc finger protein 784)
- HTRA3 (HtrA serine peptidase 3)
- IGFLR1 (IGF like family receptor 1)
- DCAF6 (DDB1 and CUL4 associated factor 6)
- IPMK (inositol polyphosphate multikinase)
- KDM3B (lysine demethylase 3B)
- FHIP1A (FHF complex subunit HOOK interacting protein 1A)
- SYNGR1 (synaptogyrin 1)
- ACKR4 (atypical chemokine receptor 4)
- HS6ST1 (heparan sulfate 6-O-sulfotransferase 1)
- PAAF1 (proteasomal ATPase associated factor 1)
- BLOC1S4 (biogenesis of lysosomal organelles complex 1 subunit 4)
- DNAJB12 (DnaJ heat shock protein family (Hsp40) member B12)
- STAR (steroidogenic acute regulatory protein)
- XG (Xg glycoprotein (Xg blood group))
- PLAC1 (placenta associated 1)
- NCOA6 (nuclear receptor coactivator 6)
- KDM6A (lysine demethylase 6A)
- RALGPS1 (Ral GEF with PH domain and SH3 binding motif 1)
- THAP12 (THAP domain containing 12)
- ATG2A (autophagy related 2A)
- GLE1 (GLE1 RNA export mediator)
- FRAS1 (Fraser extracellular matrix complex subunit 1)
- EMX1 (empty spiracles homeobox 1)
- FRMD3 (FERM domain containing 3)
- COL4A2 (collagen type IV alpha 2 chain)
- COX6B2 (cytochrome c oxidase subunit 6B2)
- SLC22A4 (solute carrier family 22 member 4)
- RNPEP (arginyl aminopeptidase)
- KNOP1 (lysine rich nucleolar protein 1)
- APOBEC3B (apolipoprotein B mRNA editing enzyme catalytic subunit 3B)
- ZNF608 (zinc finger protein 608)
- SIAE (sialic acid acetylesterase)
- ZNF664 (zinc finger protein 664)
- CSNK1D (casein kinase 1 delta)
- CDH4 (cadherin 4)
- ZNF33B (zinc finger protein 33B)
- ODAD4 (outer dynein arm docking complex subunit 4)
- PEX11G (peroxisomal biogenesis factor 11 gamma)
- CORT (cortistatin)
- SCTR (secretin receptor)
- NHSL1 (NHS like 1)
- SMOC2 (SPARC related modular calcium binding 2)
- EIF3A (eukaryotic translation initiation factor 3 subunit A)
- SACK1H (scaffolding CK1 anchoring protein H)
- MYADM (myeloid associated differentiation marker)
- INPP5D (inositol polyphosphate-5-phosphatase D)
- IKZF5 (IKAROS family zinc finger 5)
- CENPP (centromere protein P)
- ITGB4 (integrin subunit beta 4)
- PIEZO2 (piezo type mechanosensitive ion channel component 2)
- ATOSB (atos homolog B)
- CACNA1I (calcium voltage-gated channel subunit alpha1 I)
- PROS1 (protein S)
- GAN (gigaxonin)
- ANKRD9 (ankyrin repeat domain 9)
- LRRN2 (leucine rich repeat neuronal 2)
- GPM6A (glycoprotein M6A)
- TRIM34 (tripartite motif containing 34)
- RNF43 (ring finger protein 43)
- PIK3IP1 (phosphoinositide-3-kinase interacting protein 1)
- NMRK1 (nicotinamide riboside kinase 1)
- NHERF2 (NHERF family PDZ scaffold protein 2)
- CNTNAP1 (contactin associated protein 1)
- PDE6D (phosphodiesterase 6D)
- FAM89B (family with sequence similarity 89 member B)
